Organism: Rattus norvegicus
Source: Enrichr library DrugMatrix
Set type: genes differentially expressed in rat or human cells and tissues after a compound
Resource: https://ntp.niehs.nih.gov/drugmatrix/

Up-regulated or higher (299):
Abhd18, Abra, Acadl, Acadvl, Acsl1, Acsl4, Acss2, Acta1, Adamts1, Agl, Ak3, Akr1a1, Alas1, Alox5ap, Anapc5, Ankmy2, Anp32a, Anxa5, Aqp7, Arid2, Atp5f1d, Atp5mc2, Atp6v1c1, Babam2, Banf1,
Bfar, Bles03, Bola3, Brpf1, Bsg, Bud31, C1qa, C1qb, C1qc, Ca14, Capg, Casq1, Casq2, Cavin3, Ccdc12, Ccng1, Cd1d1, Cd36, Cdadc1, Cdc42ep4, Cdip1, Cdkn1a, Cebpd, Cep128, Cert1,
Chkb, Ciapin1, Cisd2, Clic5, Clk4, Clpp, Clpx, Coa5, Cops9, Coq7, Cox10, Cox14, Cox17, Cox19, Cox6a2, Cpt1a, Cpt2, Crat, Crybb1, Crym, Ctsf, Ctss, Cyp4b1, Dab2ip, Ddc,
Ddx1, Decr1, Degs1, Dexi, Dram2, Dus1l, Eci3, Eif2s1, Eif4ebp1, Eif5, Enc1, Ephx2, Etf1, Ezr, Fam107a, Fbxw11, Fhl1, Fhl2, Fitm1, Fkbp5, Fmc1, Folr1, Fth1, Fxyd2, Gadd45gip1,
Gal, Gatad2b, Gda, Gfpt2, Gpihbp1, Grpel1, Guk1, Hacd2, Hadhb, Hbs1l, Hcfc1r1, Herpud1, Hhatl, Higd2a, Hipk1, Hipk2, HIST1H4B, Hmga2, Hmgn3, Hprt1, Hrc, Hspa8, Hspb7, Idh3g, Igfbp3,
Immt, Iqsec2, Irf9, Irx4, Isca1, Itga7, Itgb1bp2, Ivns1abp, Kcnk3, Kgd4, Klf9, Lamtor2, Lcn2, Ldhal1, Lgals3, Lias, LOC120101643, Lrg1, Lyve1, Lyz2, Maf1, Manbal, Marchf6, Mbd3, Mcee,
Mcrip2, Mfge8, Mgst1, Micos10, Mrpl10, Mrpl15, Mrpl16, Mrpl32, Mrps14, Mrps16, Mrps18b, Mrps24, Mrps27, Mrps9, Msrb1, Mtch2, Mtus1, Mybpc3, Myl3, Mypn, Nap1l4, Ndrg1, Ndrg4, Ndufa10l1, Ndufaf8,
Ndufb8, Ndufs7, Ndufv2, Neurl2, Nit1, Ntmt1, Nudt4, Nudt7, Oas1k, Obscn, Oxr1, P4ha2, Pacsin3, Pck1, Pdk1, Pdk4, Pdlim3, Pecr, Per1, Pgam1, Pgm2, Pigu, Plat, Pmvk, Pnpla2,
Pnrc1, Popdc1, Ppp1cb, Ppp1r12c, Ppp1r3c, Prodh1, Psma1, Psma4, Psmb3, Psmb7, Psmd13, Psmd3, Psmd4, Psme1, Psme4, Ptgds, Ptgr2, Ptp4a3, Pxmp4, Rab11b, Rab29, Rapgef5, Rasl10b, Rbpms, Rec114,
Retsat, Rexo2, RGD1565889, Rhot1, Rin2, Rnf139, Rpl10, Rpl12, Rpl6, Rps15, Rps20, Rrad, Rraga, Rtl8a, S100a1, S100a4, S100a9, Sar1b, Scp2, Sdhb, Selenop, Sema6b, Serf2, Serpina3n, Sertad1,
Sesn1, Slc16a1, Slc19a1, Slc22a1, Slc25a20, Slc25a3, Slc25a4, Slc35f5, Slc3a2, Slc4a3, Slc7a6, Smtn, Snw1, Spink8, Srrm2, Srsf5, Sult1a1, Tcea3, Terf2ip, Timp4, Tle5, Tmem126a, Tmem14c, Tmem256, Tmem50b,
Tnfrsf12a, Tnni3, Tprg1l, Trim63, Trim72, Trir, Tst, Ttc1, Tubb4b, Txnip, Ube2b, Ube2g2, Ubl4a, Ubqln1, Ucp2, Uqcc2, Urgcp, Vamp5, Vps29, Wbp1l, Wbp2, Xirp1, Yaf2, Ypel3

Down-regulated or lower (301):
Palm2akap2, Tcf4, Ltap1, Klf4, Fndc1, Cfl1, Ccdc80, Nfib, Cisd1, LOC690109, Mef2a, Phospho1, Tcp1, Tmed9, Clu, Smpd1, Mxd4, Galnt2, Loxl1, Atp1b1, Cdv3l1, Hspa5, Snrnp27, Cox7b, Csrp3,
Actr10, Vdac3, Alas2, Qki, Nlgn2, Mrpl27, Ibsp, Ndufa3, Tmem82, Itm2c, Akap17a, Rcan2, Calm2, Rbis, Dstn, Rack1, Ndufb7, Ndufb5, Col14a1, Use1, Depp1, Rbp1, Itgb1, Popdc2, Mmp15,
Ccdc141, Agrn, Cxxc5, Jade1, Sptbn1, Pxdn, Mmp2, Tmed2, Sparc, Asic3, Col5a3, Ybx3, Gask1b, Gtf2h5, Ckm, Cdh13, Col6a3, Cryab, Pts, Ackr3, Zfx, Ppif, Ugp2, S100a16, Aoc3,
Cpt1b, Dhrs7c, Vim, Nid2, Mgp, Tmem65, Scn1b, Acta2, Rbbp7, Atp5mc3, Btbd1, Trak1, Spcs3, Ddx6, Copa, Mpc1, Rps17, Son, Atp5f1c, Flna, Pcbp1, Slco2b1, Sln, Rps8, Wsb2,
Prkar1a, Prdx2, Cd63, Hibadh, Cox8b, Podxl, Col5a1, Ldha, Hnrnpm, Stmn1, Ankrd13c, Arf4, Pcolce, Tubb5, Rpl23, Kcna2, Fam174a, Acadm, Cd48, Uqcrh, Cavin1, Bckdhb, Igfbp5, Dcn, Pcsk6,
Cxcl9, Tmem204, Ppp1r18, Tmod3, Lamb1, Ldb3, Prph, Kcnt1, Cr1l, Ybx1, Src, Eln, Hmgn1, Hadh, Tpt1, Zfp36l1, Adprhl1, LOC100910973, Akt1, Actn2, Ndufa5, Kmt2b, Tpm1, Dync1i2, Nedd4,
Hopx, Tln1, Uqcrc2, Sub1, Tpm4, Wls, C19h1orf198, Plcg1, Htra3, Fblim1, Itgbl1, Serbp1, Abi3bp, Atp5po, Selenow, Sparcl1, Vegfa, Hspb8, Vdac2, G3bp2, Cox18, Ctnnal1, Gpc1, Hand1, Clcn1,
Enpep, Rnpep, Nomo1, Nnt, Pole4, Hspb6, Usp14, Urod, Dyrk2, Ets1, Glod5, Bag3, Egln3, Fabp4, Aldh6a1, Fos, Cxcl12, Cltc, Rps19, Lmod2, Dsp, Tsc22d4, Irf2bpl, Kdelr2, Poglut3,
Myh9, Spop, Col6a1, Dock9, Ltbp4, St3gal6, Serpinh1, Selenof, Hspe1, Cav1, Cyb5b, Atp5f1a, Samm50, Pacc1, C1qbp, Ahdc1, Plec, P4hb, Cidea, Araf, Atp5mf, Rrp7a, Chpt1, Sdhd, Snx3,
Apoo, Wipf1, Ccl5, Hsbp1, Tm9sf2, Myadm, Sh3bgr, Cnn3, Scn7a, Fbln5, Nrep, Chchd3, Tceal8, Il2rg, Rps6, Slc4a1ap, Apln, Cx3cl1, Fyttd1, Tnfsf12, Uap1l1, Arl2bp, Nme2, C17h6orf62-ps1, Man1c1,
Snrpel1, Bri3, Rps3a, Cd74, Mfn2, Trim35, Col4a5, Rpl32, Btg2, Penk, Wdr13, Lsm5, Mfap5, Psmc1, Akap4, Psma5, Hnrnpk, Zeb1, Dusp7, Ccnt2, Psma6, Ehd2, Lrpprc, RT1-Da, Sdcbp,
Thada, Btbd2, Marcks, Polr2g, Pde4dip, Gja1, Mdh2, Churc1, Col4a1, Arhgap18, Rpsa, Plxnd1, Stard7, Cdc42, Sf3b2, Arhgap21, Msl2, Tppp3, Mrpl18, Ankrd10, Lum, Doc2g, Psmd2, Tacr1, Timm10,
Tgfb3

Gene set: Fluocinolone Acetonide-2.5 mg/kg in Corn Oil-Rat-Heart-3d
